Organism: Homo sapiens
Source: Enrichr library LINCS L1000 Chem Pert
Set type: genes differentially expressed after treatment with a drug or compound
Resource: https://clue.io/

Up-regulated or higher (190):
AAK1, ACSBG1, ADAM8, ADCYAP1, AIMP2, AKR1B1, AKT1, ALG12, ALOX5AP, ANK2, AP2B1, AP2S1, APOA1, APOC4, APOD, APOE, ARMC6, ARMH3, ARSD, ASAP2, ASCL1, ASMTL, ATG9A, ATXN2L, BAX,
BCKDHB, BIN3, BNIP3L, C11orf71, C3orf18, C6orf62, CACNA1I, CAPG, CARD8, CARTPT, CBX8, CCHCR1, CD52, CDC40, CDK10, CDKN2D, CFH, CHST3, CLDND1, CLEC10A, CLN8, CNOT1, CNPPD1, COLGALT2, COPE,
COPZ1, CPE, CPEB1, CPNE6, CREB1, CREB3L1, CREBL2, CRYGA, CRYGB, CRYGC, CTBP2, CYP2E1, DDB1, DDB2, DDX31, DICER1, DMWD, DPT, DRD1, DRD2, DTL, DTX2, DXO, DYNC2LI1, DYRK2,
EDEM3, EIF3B, EIF5A2, ENDOU, ENTPD4, F3, FAM110B, FBXO24, FGF5, GGA1, GNL3L, GRN, GTF2E2, HAB1, HBB, HCG4B, HERC6, HEXB, HIBCH, HNF4A, HNRNPA3, HNRNPH2, HSPA13, HTR3A, HUNK,
HUS1, ID3, ID4, IDH2, IDH3B, IFT122, IFT81, IL22RA1, IMPG1, INVS, ITCH, ITGA2B, ITGA4, ITGB3, ITGB4, JAK3, KAZALD1, KCND3, KCNJ12, KCNK7, KDM5A, KHDRBS3, KIF18B, KIR3DL1, KNL1,
KRT5, LAMA3, LAMB4, LIG3, LILRB3, LIMK2, LINC00574, LMF2, LOX, LOXL1, LRTM1, MAB21L1, MAGI1, MICOS10P1, MRNIP, MTCL1, MTMR8, MVB12B, NEU2, NOP14-AS1, NOS2, NR2F6, NRP1, NRXN2, NTRK2,
OGT, OPRM1, PAX4, PAX8, PITPNM1, PKP3, PLPBP, PMM2, PNLIPRP2, PNP, PPP2R3C, PPP2R5D, PRDM5, PRKX, PRPF18, PSMB5, PTMA, PTPN22, PTPRF, PYGL, RNF34, RNF39, RREB1, SH3BP5, SLC25A46,
SLC26A1, SND1-IT1, SNHG32, ST3GAL6, STAC, TBC1D1, TIPARP, TMT1A, UBE2C, UBQLN2, WFDC8, WSB1, ZNF148, ZNF287, ZNF451

Down-regulated or lower (270):
ATP2C1, BTG3, AP3S2, HROB, GPATCH3, MYRF, ZNHIT2, CSNK2A1, DUSP1, FFAR3, EVL, CLEC4A, ARAP2, EMP1, CPN1, CD86, HDGFL3, SMNDC1, GPR37L1, ADK, GNPAT, CREBBP, NNT, CASKIN2, PGM1,
COPB2, CA12, LSR, B4GALT1, FGFR1, HTATSF1, FGF18, GRM4, SORBS3, DLGAP5, VAT1, SLC35A1, EXOC2, SLC30A3, CSF3R, GORASP2, LAGE3, ANKRD12, ANKRD36BP2, ATP6V0A1, RPN1, MYO10, APOOL, GNG11, SFI1,
ZNF783, ABCB8, SKA1, USP6NL, PYCR1, PSEN2, DDX41, GARRE1, AIF1, CD4, GATA2, DEFB1, LYRM9, BACH1, HBS1L, TMCO1, CD3G, BABAM2, HCG4, CSNK1A1, ERAP1, GHITM, XPNPEP1, AOC4P, CCNT2,
ARRB2, GML, HIVEP2, GFPT1, ALDOC, NPC1, AGFG1, CTSG, MSH6, MAP3K12, TSPAN3, ZNHIT6, EZR, ATP2A3, GTF3A, TMEM97, APLP2, PSMA7, KAT6A, CTRL, BEX1, GBE1, GNPDA1, PPP2R5B, DEGS1,
ELK4, DDX4, CES3, CMKLR1, TRAPPC6A, CHTOP, CDH15, AOAH, FLJ42627, FUT7, CD47, RAB3GAP1, ATIC, CAT, CIZ1, SMARCC1, ARHGAP28, DOCK6, LIPA, DSP, FAM13A, CSTF1, B9D1, ENTREP3, SKIC2,
EML4, ANGPTL2, AIPL1, ARID3B, AURKB, APPBP2, PDE6G, STAT5B, ARMC8, CACNB3, DMP1, TAOK2, PUM2, COG4, CSH1, CEP57, FCER2, CHPT1, CTR9, TSR3, EDNRB, ETFB, GPR135, COPE, PRUNE1,
CST5, CELSR1, GRIK1, QTMAN, SPR, ASPH, CALU, ASAH1, TMEM268, CXCL8, GPX7, HLA-B, CCDC93, ANKRD10, ARSB, DLEU1, ARFIP2, ATP5MJ, SFN, CHD4, CCDC28A, MNAT1, PRDX6, AMDHD2, FXYD3,
CAMK2B, DUSP14, ADAM11, EPHA3, AGRP, ACVRL1, CACNA2D1, ADAM30, SYT13, CDC25B, FPR3, ACO2, AGK, GLUD2, CDC42EP2, ANKLE2, CLCC1, CELA2B, ADGRL4, CACNA1I, ANXA5, GAL, CTTN, EML3, CAMKK2,
CDC37, DHX34, GHRHR, GPR161, FAM186A, COX7C, CLDN11, CLTA, DNAH17, GSTA1, ARHGAP25, CROCCP2, ACAP1, NOTCH1, CELF2, NUSAP1, ADCK2, DR1, STUB1, CLPX, CREBZF, ARHGAP32, DRD4, HK2, CD81,
GRIA2, GAP43, VAV3, ATP6V1D, BAZ2A, CDKN2AIP, ZNF586, ADSL, ATP5MG, ARMCX3, ADGRA2, DNAJB5, SLF2, CCDC33, DCAF8, CENPC, COL4A6, BORA, ASB1, ATF7IP, ABCC2, GGA1, AMELX, HES1, GFI1B,
FBXO9, SATB1, CDC123, CD6, FBRS, CNIH1, ACTB, CYP4A11, DGKZ, MAP2K5, CRHR1, ESR1, DHRS7, DDX19A, CPT2, HFE, CLPTM1, ADORA1, CACNG4, CHD3

Set: CPC006 MCF7 24H-BRD-K00317371-10.0
